colforsin-7059
Homo sapiens, Harmonizome dataset CMAP Signatures of Differentially Expressed Genes for Small Molecules

Set type: small molecule perturbation
Association: gene-small molecule associations by differential expression of gene following small molecule perturbation
Measurement: gene expression by microarray

Increased expression (100):
- ABCA1 (ATP binding cassette subfamily A member 1)
- ADA (adenosine deaminase)
- ADAMTS1 (ADAM metallopeptidase with thrombospondin type 1 motif 1)
- AP5Z1 (adaptor related protein complex 5 subunit zeta 1)
- AQP3 (aquaporin 3 (Gill blood group))
- ARHGAP32 (Rho GTPase activating protein 32)
- ARHGDIA (Rho GDP dissociation inhibitor alpha)
- ARHGEF4 (Rho guanine nucleotide exchange factor 4)
- ARHGEF5 (Rho guanine nucleotide exchange factor 5)
- ARNT2 (aryl hydrocarbon receptor nuclear translocator 2)
- ATG13 (autophagy related 13)
- BAP1 (BRCA1 associated deubiquitinase 1)
- BCL2A1 (BCL2 related protein A1)
- BMP1 (bone morphogenetic protein 1)
- BMP2K (BMP2 inducible kinase)
- CACNB3 (calcium voltage-gated channel auxiliary subunit beta 3)
- CD55 (CD55 molecule (Cromer blood group))
- CEMIP (cell migration inducing hyaluronidase 1)
- CEP97 (centrosomal protein 97)
- CHST3 (carbohydrate sulfotransferase 3)
- CTH (cystathionine gamma-lyase)
- CXCL3 (C-X-C motif chemokine ligand 3)
- DBF4B (DBF4B-CDC7 kinase regulatory subunit)
- DHRS9 (dehydrogenase/reductase 9)
- DMBT1 (deleted in malignant brain tumors 1)
- DUSP1 (dual specificity phosphatase 1)
- DYRK3 (dual specificity tyrosine phosphorylation regulated kinase 3)
- EDIL3 (EGF like and discoidin domains 3)
- EN2 (engrailed homeobox 2)
- ENTPD4 (ectonucleoside triphosphate diphosphohydrolase 4)
- EPHB2 (EPH receptor B2)
- ERAP1 (endoplasmic reticulum aminopeptidase 1)
- ETS2 (ETS proto-oncogene 2, transcription factor)
- GGA2 (golgi associated, gamma adaptin ear containing, ARF binding protein 2)
- GK (glycerol kinase)
- GPR137 (G protein-coupled receptor 137)
- GPR153 (G protein-coupled receptor 153)
- GPRC5A (G protein-coupled receptor class C group 5 member A)
- GRAMD1B (GRAM domain containing 1B)
- HBEGF (heparin binding EGF like growth factor)
- HMGB3P1 (high mobility group box 3 pseudogene 1)
- IL11 (interleukin 11)
- IL33 (interleukin 33)
- IRF9 (interferon regulatory factor 9)
- ISG20 (interferon stimulated exonuclease gene 20)
- ITGB5 (integrin subunit beta 5)
- KDM4A (lysine demethylase 4A)
- KRT6B (keratin 6B)
- MAP7 (microtubule associated protein 7)
- MAPKAPK2 (MAPK activated protein kinase 2)
- MARK4 (microtubule affinity regulating kinase 4)
- MECP2 (methyl-CpG binding protein 2)
- NCDN (neurochondrin)
- NF1 (neurofibromin 1)
- OAS1 (2'-5'-oligoadenylate synthetase 1)
- OASL (2'-5'-oligoadenylate synthetase like)
- PANK3 (pantothenate kinase 3)
- PDE4B (phosphodiesterase 4B)
- PDK3 (pyruvate dehydrogenase kinase 3)
- PDLIM7 (PDZ and LIM domain 7)
- PIM1 (Pim-1 proto-oncogene, serine/threonine kinase)
- PITPNC1 (phosphatidylinositol transfer protein cytoplasmic 1)
- PML (PML nuclear body scaffold)
- PRRG2 (proline rich and Gla domain 2)
- PTGES (prostaglandin E synthase)
- PTGS2 (prostaglandin-endoperoxide synthase 2)
- PTHLH (parathyroid hormone like hormone)
- RABEP2 (rabaptin, RAB GTPase binding effector protein 2)
- RNF126P1 (ring finger protein 126 pseudogene 1)
- RNF41 (ring finger protein 41)
- RPS17P5 (ribosomal protein S17 pseudogene 5)
- RXRA (retinoid X receptor alpha)
- SAT1 (spermidine/spermine N1-acetyltransferase 1)
- SCAF4 (SR-related CTD associated factor 4)
- SEC63 (SEC63 protein translocation regulator)
- SECISBP2 (SECIS binding protein 2)
- SEMA3B (semaphorin 3B)
- SEMA3C (semaphorin 3C)
- SERPINB3 (serpin family B member 3)
- SLC7A5 (solute carrier family 7 member 5)
- SMOX (spermine oxidase)
- SNW1 (SNW domain containing 1)
- SPATA2L (spermatogenesis associated 2 like)
- SPN (sialophorin)
- STC1 (stanniocalcin 1)
- STK4 (serine/threonine kinase 4)
- SYNJ1 (synaptojanin 1)
- TAOK2 (TAO kinase 2)
- TFPI2 (tissue factor pathway inhibitor 2)
- TGFB2 (transforming growth factor beta 2)
- THBD (thrombomodulin)
- TNFRSF10B (TNF receptor superfamily member 10b)
- TNFSF15 (TNF superfamily member 15)
- TRIM29 (tripartite motif containing 29)
- TRIM3 (tripartite motif containing 3)
- USP5 (ubiquitin specific peptidase 5)
- WHRN (whirlin)
- WSCD1 (WSC domain sialate O sulfotransferase 1)
- ZNF350 (zinc finger protein 350)
- ZNF747 (zinc finger protein 747)

Decreased expression (98):
- QSER1 (glutamine and serine rich 1)
- PADI2 (peptidyl arginine deiminase 2)
- C11orf68 (chromosome 11 open reading frame 68)
- MAP2 (microtubule associated protein 2)
- TXK (TXK tyrosine kinase)
- CCN1 (cellular communication network factor 1)
- CORT (cortistatin)
- RNF121 (ring finger protein 121)
- SH3TC2 (SH3 domain and tetratricopeptide repeats 2)
- CDT1 (chromatin licensing and DNA replication factor 1)
- KIAA0513 (KIAA0513)
- TUBA3C (tubulin alpha 3c)
- ZNF528 (zinc finger protein 528)
- TUBB2B (tubulin beta 2B class IIb)
- NPY1R (neuropeptide Y receptor Y1)
- CWF19L1 (CWF19 like cell cycle control factor 1)
- C4BPA (complement component 4 binding protein alpha)
- AEN (apoptosis enhancing nuclease)
- CHST11 (carbohydrate sulfotransferase 11)
- SERPINE1 (serpin family E member 1)
- ADAMTS3 (ADAM metallopeptidase with thrombospondin type 1 motif 3)
- HDHD3 (haloacid dehalogenase like hydrolase domain containing 3)
- C9orf40 (chromosome 9 open reading frame 40)
- CCNO (cyclin O)
- RNF122 (ring finger protein 122)
- SAMHD1 (SAM and HD domain containing deoxynucleoside triphosphate triphosphohydrolase 1)
- ZNF358 (zinc finger protein 358)
- ZC2HC1C (zinc finger C2HC-type containing 1C)
- TUBG2 (tubulin gamma 2)
- CBL (Cbl proto-oncogene)
- ASPSCR1 (ASPSCR1 tether for SLC2A4, UBX domain containing)
- AMIGO2 (adhesion molecule with Ig like domain 2)
- NYNRIN (NYN domain and retroviral integrase containing)
- TTBK2 (tau tubulin kinase 2)
- WWC2 (WW and C2 domain containing 2)
- G0S2 (G0/G1 switch 2)
- SEMA4D (semaphorin 4D)
- YIF1B (Yip1 interacting factor homolog B, membrane trafficking protein)
- DENND3 (DENN domain containing 3)
- FOXC1 (forkhead box C1)
- SCIN (scinderin)
- GBX2 (gastrulation brain homeobox 2)
- ZNF286A (zinc finger protein 286A)
- ASAP1-IT1 (ASAP1 intronic transcript 1)
- TOR4A (torsin family 4 member A)
- APBB1 (amyloid beta precursor protein binding family B member 1)
- SMPD2 (sphingomyelin phosphodiesterase 2)
- EXOSC5 (exosome component 5)
- MON1B (MON1 vesicular trafficking associated B)
- AGO4 (argonaute RISC component 4)
- CCN2 (cellular communication network factor 2)
- CDKN1A (cyclin dependent kinase inhibitor 1A)
- ANOS1 (anosmin 1)
- BMERB1 (bMERB domain containing 1)
- OLFML2A (olfactomedin like 2A)
- CDADC1 (cytidine and dCMP deaminase domain containing 1)
- SIX1 (SIX homeobox 1)
- WDR76 (WD repeat domain 76)
- CCNT1 (cyclin T1)
- GALNT14 (polypeptide N-acetylgalactosaminyltransferase 14)
- NDE1 (nudE neurodevelopment protein 1)
- PRPH (peripherin)
- ARHGEF28 (Rho guanine nucleotide exchange factor 28)
- POMT1 (protein O-mannosyltransferase 1)
- ORAI3 (ORAI calcium release-activated calcium modulator 3)
- PTX3 (pentraxin 3)
- BTF3P12 (basic transcription factor 3 pseudogene 12)
- IL11RA (interleukin 11 receptor subunit alpha)
- SMA4
- GREB1L (GREB1 like retinoic acid receptor coactivator)
- USP36 (ubiquitin specific peptidase 36)
- EPHA4 (EPH receptor A4)
- ZNF215 (zinc finger protein 215)
- PLEKHA6 (pleckstrin homology domain containing A6)
- CDKN2D (cyclin dependent kinase inhibitor 2D)
- GCHFR (GTP cyclohydrolase I feedback regulator)
- TPCN1 (two pore segment channel 1)
- PSKH1 (protein serine kinase H1)
- PLD2 (phospholipase D2)
- ZNF573 (zinc finger protein 573)
- STAG3L4 (STAG3 cohesin complex component like 4 (pseudogene))
- INHBB (inhibin subunit beta B)
- S100A3 (S100 calcium binding protein A3)
- PPRC1 (PPARG related coactivator 1)
- SSNA1 (SS nuclear autoantigen 1)
- GNPDA1 (glucosamine-6-phosphate deaminase 1)
- DEF6 (DEF6 guanine nucleotide exchange factor)
- FBRS (fibrosin)
- RGL1 (ral guanine nucleotide dissociation stimulator like 1)
- GPRIN2 (G protein regulated inducer of neurite outgrowth 2)
- SETD1B (SET domain containing 1B, histone lysine methyltransferase)
- KLHDC4 (kelch domain containing 4)
- GRPR (gastrin releasing peptide receptor)
- PPM1H (protein phosphatase, Mg2+/Mn2+ dependent 1H)
- KDM7A (lysine demethylase 7A)
- MACF1 (microtubule actin crosslinking factor 1)
- RAP1GAP2 (RAP1 GTPase activating protein 2)
- FUZ (fuzzy planar cell polarity protein)
